Organism: Mus musculus
Source: Enrichr library RummaGEO DrugPerturbations 2025
Set type: genes differentially expressed after treatment with a drug or compound
Resource: https://rummageo.com/

Up-regulated or higher (392):
Lrrk1, Adgra2, Exo1, Hells, Golph3l, Sdc2, Gna15, Kcnn3, Duox1, Gdf7, Uap1l1, Slc51a, Rab32, Camsap3, Islr, Gdf3, Otulinl, Emp2, Prelp, Ckap2l, Dyrk2, Ddr2, Ifi35, Hmcn2, Lca5,
Rnf182, Ccdc8, Lgi3, Pcdhgc3, Mgp, Rbbp9, Mical1, Itm2c, Adora1, Irf9, Ptgfrn, Dcn, Ptafr, Ptpn6, Itpripl2, Plk2, Sirpa, Nap1l3, Capn5, Bend6, Dck, Jam2, Shisa5, Tceal9, Itga11,
Cpne3, Nuf2, Pik3cg, Rcn3, Cd34, Haspin, Fndc1, Cyp4v3, Dcp2, Itgae, Pcdh9, Mmp2, Fam149a, Ltbp4, Cd52, Rab3il1, Cd302, Lrrc75b, Cbx6, Lgals3bp, Col14a1, Nmral1, Sort1, Arhgef18, Lrrcc1,
Rassf2, KIF4A, Snx2, Nup155, Grk3, Sec14l2, Gclm, Smpx, Lum, Aldh1b1, Colec12, S1pr2, Osgin2, Kcnh2, Nono, Exoc3l4, Tgfbi, Kcne1, Xaf1, Trim59, Shtn1, Unc13b, Itga3, Usp20, Rnf213,
Atg13, Cers4, Snx18, Ift74, Slc16a7, Gabrg3, Epb41l1, Man2b2, Tns3, Lpar3, Reck, B3gnt9, Uhrf1, Cd72, Lgals9, Iffo1, Dact1, Sulf1, Crtap, Pou2f2, Rab34, Tlcd3a, Smc4, Lsp1, Pid1,
Cd248, Ldlrad4, Cd48, Sema4a, Vav2, Mdga1, Ankrd55, Entpd2, Htra4, Efhd1, Iqgap3, Hdac1, Ephx1, Dnajc18, Racgap1, Usp11, Parp12, Ccn4, Itga4, Erbb2, Pck2, Spata13, Hap1, Ptgr1, Parp10,
Cask, Gli1, Aif1l, Tnxb, Amer1, Mt3, Tmem116, Ro60, Top2a, Txndc2, Ptk2b, Bace2, Itpr1, Rnf208, Aff3, Pgbd1, Prex1, Parp9, Mki67, Sft2d2, Timp2, Psip1, C1qtnf1, Gas2l3, Hip1,
Sla, Srd5a3, Cfh, Vsir, Farp1, Aida, Rac2, St6galnac2, Fads1, Ush1c, Ckap2, Dnajc10, Parp14, Chp2, Crocc, Cdk6, Zcchc24, Cbln1, Frrs1, Slc17a7, Igsf6, Cers6, Hebp2, Crispld2, Igsf10,
Ephb2, Adcyap1r1, Col15a1, Pde1a, Pvalb, Pgm3, Add3, Armcx4, Tmem106a, Aph1b, Ctnna1, Depdc7, Sh3d19, G3bp2, Ero1a, Kcnab2, Fibin, Cd55, Septin1, Nhsl2, Slc4a2, Slc38a1, Tubd1, Pgm5, Wdr91,
Ezr, Pla2g4a, Akap11, Kank1, Fxyd1, Acta2, Gck, Gtf2e1, Mbtps1, Syt11, Cygb, Tmem252, Epn3, Adamts5, Eps15, Eda, Gpr34, Dip2b, Marcks, Col6a1, Mcm7, Myo3b, Myo5a, Plekha7, Utp14a,
Rpgrip1l, Calhm2, Ppfia4, Trim35, Slc16a14, Zeb1, Niban1, Nav1, Pigr, Cenpi, Ucp2, Rab3d, Ctif, Evc, Sema6d, Ahnak2, Lpar1, C1qtnf7, Tnni1, Arhgap11a, Coro2a, Scn7a, P2rx7, Pla2g7, Myo1f,
Fam53b, Myh10, Cd180, Cpap, Atp11a, Rasa3, Sppl2a, Rnf38, Irag2, Rnf141, Cebpa, Dsel, Psat1, Ahrr, Samd10, Bmx, Gpr119, Ptpro, Tenm3, Tbc1d1, Slc44a3, Gm2a, Foxm1, Tshb, Mtcl2,
Tcf19, Fads6, Mpzl1, Caml, Abca9, KIAA1614, Inpp1, Arsb, Dpy19l1, Pxdn, Rgs12, 6430548M08Rik, Tmem43, Slamf9, Antxr1, Ly9, Bicc1, Anapc2, Lad1, Gxylt2, Apbb1ip, Angptl2, Scrn1, Tmem215, Nfam1,
Pak1, Gcnt1, Lrp1, Bmp4, Sephs2, Olfml1, Cdh22, Polr2a, Mppe1, Oprd1, Mxra8, Hesx1, Pcolce2, Pld4, Mdc1, Nebl, Arap1, Klhl20, Smtnl1, Prdx1, Them6, Tmem184c, Tyk2, Gask1a, Pik3ap1,
Plekhf2, Nek8, Cux2, Spta1, Pdk3, Arhgef25, Sh3bp1, Fam78a, Heg1, Igfbp4, Tph2, Dse, Armcx1, Spc25, Il10ra, Siglec1, Tgfa, Nceh1, Vps50, Kank2, Man2b1, Tril, Nagpa, Septin6, Wdr6,
Fn1, Ly75, Atad2, Matn2, Evi2a, Ms4a7, Atl3, Arhgdib, Plxna3, Anln, Itih5, Plxdc2, Vav3, Ndnf, Igf2bp1, Ifit2, Grhl1

Down-regulated or lower (427):
Aamp, Abcb8, Abcd3, Abhd18, Acaa2, Acacb, Acad11, Acadl, Acadm, Acads, Acadvl, Acat1, Aco2, Acot13, Acss1, Acy1, Adi1, Adk, Adora2b, Agl, Ak1, Aldh4a1, Aldoa, Anapc13, Angptl3,
Angptl6, Ank1, Ankrd17, Ap4s1, Ap5s1, Apba3, Apip, Apmap, Arfgef1, Asb11, Asb18, Atg10, Atp5f1a, Atp5f1b, Atp5f1d, Atp5f1e, Atp5mc1, Atp5mc3, Atp5mf, Atp5mj, Atp5mk, Atp5pb, Atp5pd, Atp5po, B3galnt2,
Bag1, Bcat2, Bckdha, Bcl2l11, Bcl2l13, Bdh1, Bfar, Bltp2, Bsg, C1qbp, Cabcoco1, Canx, Capn3, Card19, Carm1, Ccdc141, Ccrl2, Cd99l2, Cdh2, Cdk16, Cenpv, Chchd10, Chchd2, Chchd3, Chit1,
Cisd1, Ckm, Ckmt2, Cluh, Clybl, Cnbp, Coq10b, Coq5, Coq7, Coq9, Cox10, Cox4i1, Cox5a, Cox5b, Cox6a2, Cox6b1, Cox6c, Cox7c, Coxfa4, Cps1, Cpt1b, Crat, Cs, Csdc2, Csde1,
Csnk2b, Scp2, Ctsf, Cul1, Cul3, Cyc1, Dcaf6, Dcdc2c, Ddit4, Decr1, Dlat, Dap3, Dlst, Dmpk, Dnaja2, Dnajc25, Dnajc4, Dspp, Dym, Dynll2, Ech1, Ecpas, Ecsit, Eef1a2, Eif3f,
Eif4e3, Eif4g1, Enah, Ephx2, Epm2a, Eri3, Etfa, Etfb, Fabp3, Fam174b, Fam20b, Fam234a, Fars2, Fastk, Fbxo32, Fcrl5, Fdx1, Fem1a, Fermt2, Fhod3, Fkbp3, Fkbp4, Fkrp, Foxa1, Foxo4,
Foxred1, Frmd4a, Fsaf1, Galm, Gatd3a, Gcn1, Glud1, Gmnn, Gna12, Gng5, Got1, Got2, Gpr146, Grb14, Grsf1, Gstz1, Hcn4, Hcrtr1, Hdac3, Hdlbp, Hibadh, Hint2, Hipk3, Hjurp, Hjv,
Homer1, Hoxc4, Hsd11b1, Hsd17b10, Hspa5, Hspa9, Hspe1, Idh2, Idh3b, Idh3g, Igf2r, Immp2l, Immt, Ipo13, Iscu, Jph1, Jph2, Kcmf1, Kcnip2, Kdg4, Khdrbs3, Kif1c, Kif21a, Kpna1, Krt222,
Ldaf1, Ldhb, Ldhd, Lhfpl5, Lmf1, Lpcat3, Lpl, Lrg1, Lrrc2, Lynx1, Macrod1, Map1lc3a, Marchf6, Masp2, Mast2, Mat2a, Mb, Mbd1, Mbd2, Mccc2, Mcrip2, Mdh1, Mdh2, Mfn1, Mfrp,
Mgst3, Mlycd, Mmachc, Mmadhc, Mpc2, Mrpl2, Mrpl28, Mrpl4, Mrps21, Mrps28, Mrps35, Mrps9, Psap, Mtg2, Myl1, Myl3, Myo5b, Ndrg2, Ndufa10, Ndufa13, Ndufa2, Ndufa3, Ndufa5, Ndufa6, Ndufa7, Ndufa8,
Ndufa9, Ndufab1, Ndufb10, Ndufb2, Ndufb3, Ndufb5, Ndufb6, Ndufb7, Ndufb8, Ndufc2, Ndufs2, Ndufs3, Ndufs5, Ndufs6, Ndufs7, Ndufs8, Ndufv1, Ndufv2, Ndufv3, Nexn, Nfe2l1, Nol6, Nox1, Npepps, Nt5c3,
Nudt8, Oat, Obscn, Ogdh, Ogfod3, Opa1, Oplah, Optn, Or52r1, Osbpl5, Ovgp1, Oxnad1, Oxsr1, Pcdh1, Pcnx1, Pdcd5, Pdhb, Pdk1, Pdk2, Pdlim7, Pdpr, Pdrg1, Pex19, Pgam2, Pgm1,
Phb1, Phb2, Phldb1, Pick1, Pim3, Pkig, Pkm, Pla2g4e, Plpbp, Pnpla2, Pnrc1, Polr2e, Ppa2, Ppip5k1, Ppm1a, Ppp6r2, Prdx3, Prxl2a, Psmb2, Ptp4a1, Pxmp2, Pygm, Qdpr, Rab10, Rab1b,
Rab28, Rab44, Rabac1, Raf1, Ralgapa2, Rangrf, Rapgef4, Rasl10b, Retreg1, RHCE, Rhot1, Rhot2, Rnf10, Rorc, Rpl18a, Rpl28, Rpl8, Rplp2, Rps27a, Rsrp1, Rtn4rl2, Samm50, Scube2, Scyl1, Sdhb,
Sh3glb1, Shmt2, Slc12a5, Slc25a11, Slc25a20, Slc25a26, Slc25a4, Slc51b, Smim36, Snrpa1, Spdya, Sptb, St3gal3, St6galnac6, St8sia5, Stau2, Stk11, Suclg1, Sun2, Swi5, Sympk, Syngr2, Tacr1, Tango2, Tarm1,
Me1, Tdrd5, Tead3, Tecr, Tecrl, Tesc, Tle5, Tmed1, Tmeff1, Tmem126a, Tmem150c, Tmem201, Tmem259, Tnnt2, Tollip, Tpd52l1, Tpm1, Trdn, Trip10, Trpc4ap, Ttyh2, Tufm, Ube2b, Ube2g1, Ubxn2a,
Unc45b, Ung, Uqcc1, Uqcr10, Uqcr11, Uqcrb, Uqcrc1, Uqcrc2, Uqcrfs1, Uqcrh, Uqcrq, Usp13, Usp15, Uxt, Vdac1, Vegfb, Vps13a, Vwa8, Wdr5, Ybx3, Zc3h12a, Zcrb1, Zfp106, Zfp46, Zfp787,
Znrf1

Gene set: GSE252857 1 V 3 PREDNISONE MOUSE
Study: GSE252857
